Organism: Homo sapiens
Source: Harmonizome dataset LINCS L1000 CMAP Signatures of Differentially Expressed Genes for Small Molecules
Set type: small molecule perturbation
Association: gene-small molecule associations by differential expression of gene following small molecule perturbation
Measurement: gene expression by L1000 assay

Increased expression (60):
- MET (MET proto-oncogene, receptor tyrosine kinase)
- ALOX5AP (arachidonate 5-lipoxygenase activating protein)
- PGGHG (protein-glucosylgalactosylhydroxylysine glucosidase)
- HSD11B1 (hydroxysteroid 11-beta dehydrogenase 1)
- PBXIP1 (PBX homeobox interacting protein 1)
- ABCA1 (ATP binding cassette subfamily A member 1)
- EMP3 (epithelial membrane protein 3 (MAM blood group))
- RTN2 (reticulon 2)
- C1QA (complement C1q A chain)
- TNNT1 (troponin T1, slow skeletal type)
- TNFSF10 (TNF superfamily member 10)
- BCL6 (BCL6 transcription repressor)
- GADD45B (growth arrest and DNA damage inducible beta)
- CLU (clusterin)
- H2BC21 (H2B clustered histone 21)
- IRF9 (interferon regulatory factor 9)
- PTN (pleiotrophin)
- TXNIP (thioredoxin interacting protein)
- HBP1 (HMG-box transcription factor 1)
- RNMT (RNA guanine-7 methyltransferase)
- TLR2 (toll like receptor 2)
- TFPI (tissue factor pathway inhibitor)
- CD14 (CD14 molecule)
- IKZF1 (IKAROS family zinc finger 1)
- TYROBP (transmembrane immune signaling adaptor TYROBP)
- FOXO4 (forkhead box O4)
- HCK (HCK proto-oncogene, Src family tyrosine kinase)
- DMD (dystrophin)
- H2BC5 (H2B clustered histone 5)
- CYTH1 (cytohesin 1)
- NXT2 (nuclear transport factor 2 like export factor 2)
- MVP (major vault protein)
- SPP1 (secreted phosphoprotein 1)
- ANKRD36B (ankyrin repeat domain 36B)
- TFF1 (trefoil factor 1)
- RIN2 (Ras and Rab interactor 2)
- MAFB (MAF bZIP transcription factor B)
- ARMCX6 (armadillo repeat containing X-linked 6)
- HNMT (histamine N-methyltransferase)
- SELENOP (selenoprotein P)
- FN1 (fibronectin 1)
- FCER1G (Fc epsilon receptor Ig)
- DST (dystonin)
- MLPH (melanophilin)
- KLHDC2 (kelch domain containing 2)
- H2AC6 (H2A clustered histone 6)
- SOX9 (SRY-box transcription factor 9)
- APOC1 (apolipoprotein C1)
- RAB31 (RAB31, member RAS oncogene family)
- HCLS1 (hematopoietic cell-specific Lyn substrate 1)
- CTSH (cathepsin H)
- CYBB (cytochrome b-245 beta chain)
- C1QB (complement C1q B chain)
- CX3CR1 (C-X3-C motif chemokine receptor 1)
- ABCC3 (ATP binding cassette subfamily C member 3)
- TPD52L1 (TPD52 like 1)
- TGFBI (transforming growth factor beta induced)
- MTSS1 (MTSS I-BAR domain containing 1)
- 1060P11.3
- APPBP2 (amyloid beta precursor protein binding protein 2)

Decreased expression (40):
- ACAT2 (acetyl-CoA acetyltransferase 2)
- ACTA2 (actin alpha 2, smooth muscle)
- ADH1B (alcohol dehydrogenase 1B (class I), beta polypeptide)
- ASCL1 (achaete-scute family bHLH transcription factor 1)
- ASPN (asporin)
- BNIP3 (BCL2 interacting protein 3)
- CA2 (carbonic anhydrase 2)
- CDC20 (cell division cycle 20)
- CDH1 (cadherin 1)
- CYCS (cytochrome c, somatic)
- DLC1 (DLC1 Rho GTPase activating protein)
- EIF5A (eukaryotic translation initiation factor 5A)
- FABP4 (fatty acid binding protein 4)
- FAM162A (family with sequence similarity 162 member A)
- FRZB (frizzled related protein)
- GNAS (GNAS complex locus)
- GREM1 (gremlin 1, DAN family BMP antagonist)
- GSTM3 (glutathione S-transferase mu 3)
- HIGD1A (HIG1 hypoxia inducible domain family member 1A)
- IGHD (immunoglobulin heavy constant delta)
- LPL (lipoprotein lipase)
- MAL (mal, T cell differentiation protein (MAL blood group))
- MFAP5 (microfibril associated protein 5)
- MMP12 (matrix metallopeptidase 12)
- MRPL42 (mitochondrial ribosomal protein L42)
- MTCH2 (mitochondrial carrier 2)
- MYBL1 (MYB proto-oncogene like 1)
- MYBL2 (MYB proto-oncogene like 2)
- OLFM4 (olfactomedin 4)
- PLN (phospholamban)
- PPP1R1A (protein phosphatase 1 regulatory inhibitor subunit 1A)
- PPP1R3C (protein phosphatase 1 regulatory subunit 3C)
- PSPH (phosphoserine phosphatase)
- PTMA (prothymosin alpha)
- SFRP1 (secreted frizzled related protein 1)
- SNAP25 (synaptosome associated protein 25)
- SPINK1 (serine peptidase inhibitor Kazal type 1)
- SPRR1A (small proline rich protein 1A)
- TCP1 (t-complex 1)
- TUBG1 (tubulin gamma 1)

Gene list: BRD-K57282030_JW-7-24-1_BT20_24_h_1.11_um
